# Myosin 7B Adenovirus Myh7B Sp GSE157260 1

Organism: Homo sapiens
Source: Enrichr library RNAseq Automatic GEO Signatures Human
Set type: genes differentially expressed between conditions of a GEO RNA-seq study

Up-regulated or higher (250):
PDZD2 HSPA4 ALOXE3 URGCP-MRPS24 CCL2 PRKD1 MISP PKD1L1 BNIP5 NUSAP1 NCOA7 MRC1 SLC22A3 AFF3 CNTN5 DLC1 CD14 ZSWIM6 CERKL ME1 POSTN KIZ HSPE1-MOB4 TNFSF14 NPHP3-ACAD11
RHOJ IL16 PTGS2 ZNF92 FBXO30 PRMT3 PTGFR WAS GPA33 MYRFL HMOX1 LRRC10 IPCEF1 MYCN HSPA1B FAP SYBU HSPA8 CXCL8 UBB PTX3 IGFBP3 HEATR5A RBBP6 FGF2
UBC DNAJA1 KCNQ5 ROBO2 SLC7A11 MYO10 KCNE4 DEDD2 RP11-1070B7.1 HSPE1 FREM1 LIX1 ACBD3 HSPA7 FGF19 AKAP3 MYC ID2 GYS2 NPC1L1 RP11-385D13.1 PRRX1 ARRDC4 INHBA DNAJB4
EFEMP1 TEK FOSL1 ANKRD20A1 XRCC4 SRPX2 RP11-73M18.2 FRZB TMEM119 CLU IL1R1 TXNRD1 JMY MPHOSPH10 CHORDC1 PPFIA2 NR3C1 HAPLN1 RP11-330H6.5 XIRP2 VCAM1 CEP20 ENDOU TSHZ1 GPX8
BGN CTNNA3 PPP1R3A DKK2 EPHA7 CXCL12 BMPER NNMT SERPINE2 HSP90AA1 MBNL2 S1PR3 LDLRAD4 SOX5 PRSS12 CRISPLD2 GCLM MGAM ACKR3 FBXW10B SH2D4A SLC29A3 ANO4 ERCC6L NAA16
COL6A3 MFAP4 SPDYA SLC6A12 RP11-64B16.2 MSTN TAGAP FHIP2A HSPA1A CACYBP PNLDC1 PLSCR4 MYL2 FN1 BAG3 SH3BP4 HSPD1 PSAT1 CLEC18B SKIL LARP4 NUTM2E IDH1 SMAD9 TEX19
PLCXD3 RB1CC1 GALNT9 KCNG1 DNAJA4 TLR4 G0S2 NAALAD2 HSPA6 SLC60A2P1 RP11-762I7.5 ALDH1L2 TTC33 RP11-309L24.4 KLF5 CFH FKBP4 DIRAS2 CXXC4 SLC6A13 AFF2 CXCL1 TNPO1 FBXW10 CORIN
CDH6 SUCNR1 MSH4 RYBP TNFAIP6 GCM1 VCAN IL7R BEND4 SRXN1 PRKAR2B C7 PTGER2 HMMR CHURC1-FNTB SPX RCAN2 KLHL41 ITGA4 RP11-779O18.2 PLA2G4A RAPGEF3 DLGAP5 STIP1 CYBRD1
KRT4 SKP2 SFRP1 HSPH1 NTM ZNF804A HSP90AB1 PTGES3 SERPIND1 TDP2 CCDC121 SCG2 PURA SMAD7 DNAJB1 RAB30 PBK ALDH1A1 CXCL6 SRL FERMT3 NFYB C9 STMN2 TICAM2
LXN NREP MEGF9 KCNT2 NR1D2 DLK1 TCP1 ZFAND2A MXRA5 LRRC17 CENPE HSPA4L IL33R TOP2A CRYAB LUM TXNIP RESF1 CDK14 FXR1 HSPB1 SIX4 ALLC RPL13AP20 SNAI2

Down-regulated or lower (250):
ABO AC006509.7 AC009133.22 AC027612.6 ACTB ACTBL2 ACTG1 ACTN4 ADCYAP1 AIF1L ALDH1B1 AMDHD2 ANKRD34B ANO9 APLP1 APOE ARHGEF34P ARHGEF5 ARSI ARSJ ARVCF B4GALT7 BARX2 BCL2L2-PABPN1 BDKRB2
BIN3 BTN2A2 C16orf54 C2CD4C C6orf141 CA3 CACNG8 CAPG CCDC184 CCDC81 CD274 CD38 CD74 CD82 CDCP1 CDH3 CDH4 CDH8 CEMIP CFAP251 CHI3L1 CLDN1 CLDN6 CLSTN3 CORO1A
CORO1B CPNE7 CRACDL CRB2 CRYGN CSRP1 CTAGE15 CTAGE4 CTAGE8 CTSE CTTN CXCL14 CYB5R2 CYP2S1 DDO DENND2D DFFBP1 DNAH17 DPEP1 DUSP5P1 DYNLT2 EBI3 EGFL6 ENDOD1 EPPK1
ERAP2 FAM27E3 FAR2 FGL2 FLNA FSHR FSTL3 GABBR2 GADL1 GALNT17 GBP1 GBP2 GDF15 GDF5 GDPD5 GFRA1 GLIPR1 GLUD2 GPNMB GRHL3 GRIA2 GUSBP3 H2AC15 H2BC12 H2BC12L
H2BC18 H4C16 H4C5 HELZ2 HLA-B HSD17B6 HTR1B HYI IGFN1 IL32 IL33 INHBB INPP5D ITGB3 KCNB2 KCNJ15 KLHDC8A KRT17 KRT7 KRTAP5-1 L1TD1 LAMC2 LCP1 LENG8 LHCGR
LLNLF-173C4.1 LONRF2 LRRC7 LRRN4 LTB LYNX1 MADCAM1 MALL MCHR1 MEGF6 MELTF MICALL1 MMP10 MMP12 MMP14 MMP3 MROH5 MSLN MUC1 MUC16 MYDGF MYH7B MYH9 MYO1E NABP1
NAXE NCEH1 NHLH2 NLRC5 NMU NPHS1 NPY NR0B1 NSG1 NUS1P1 OAS3 OLFM3 OR2A20P OR2A9P OR52K3P OVCH2 P2RX4 PADI1 PAEP PDLIM7 PGR PIDD1 PIK3CD PKP1 PLAU
PLAUR PLEKHG4 PLEKHH1 PLXNB3 PNP POLH PTGER4 PTGS1 PTPRF RAB32 RAB3B RAB7B RAC2 RAP2CP1 RDH13 REC8 RET RGS5 RHOV RIMS1 RNASEH1P1 RP1-152L7.5 RP11-12A20.4 RP11-196G11.1 RP11-677M14.6
RPRM RUNX3 SCG5 SCIN SEMA3D SERPINB2 SH2D5 SLC2A6 SLC43A2 SLC5A12 SLC8B1 SLC9C2 SLITRK1 SOX17 SPACA6 SPINT1 SPMIP8 SPON2 SPRYD4 ST6GALNAC5 STXBP2 SULT1E1 SYTL2 TACSTD2 TAFA3
TAGLN TCIM TCIRG1 TMEM151A TMEM158 TMEM26 TMEM266 TNFRSF10A TNFSF12-TNFSF13 TPCN1 TPPP TRANK1 TREM1 TRIM46 TSGA10 TSPAN15 TYMP USP54 VAMP1 WDR86 WFDC2 ZBED10P ZBTB45P1 ZDHHC11B ZNF789

Study: GSE157260
